Organism: Homo sapiens
Source: Enrichr library LINCS L1000 Chem Pert Consensus Sigs
Set type: genes differentially expressed after treatment with a drug or compound
Resource: https://maayanlab.cloud/sigcom-lincs/#/Download

Up-regulated or higher (246):
KANK1, GGCT, CHD7, CDH1, PTX3, REEP1, SH3BGRL, TPSAB1, MYBPC1, CD9, MYL1, FXYD5, ID4, ARHGEF7, NETO2, BBOX1, TPPP3, MYB, APOD, CLDN3, PBX3, ARHGDIB, POLR2L, USP13, SLC52A2,
MEF2C, NUP85, EZR, CACNA1D, TEX30, LPAR1, PAEP, SCGB2A2, STOM, PMP22, PDP1, TFPI2, FABP5, THY1, MTCL1, ABCG1, DHRS11, TNS3, FSTL1, RNF167, CTSG, WEE1, CAST, CYC1, IPO13,
GPAA1, PBLD, KLK5, KRT1, NUSAP1, DACH1, OVGP1, TM4SF1, CPSF1, RTN1, NTRK2, RRBP1, SLC39A4, NXN, PDCD4, IVL, CRK, CRYL1, ANKRD10, SLC27A2, PMEPA1, CST6, ZNF185, BZW2, USP11,
TLR4, ZBTB16, TPD52, RALGDS, SGSM2, PCDHGA3, EHD4, RPN2, EIF4A3, TCF7L1, SORBS3, EIF1AY, EMP1, ADORA2B, TCF4, COL4A5, GGA1, ID3, AKAP1, SCEL, ICA1, POSTN, RPS4Y1, HOPX, COL3A1,
COBL, FARP1, GSPT2, TLE4, JAG1, SORBS2, SLC17A5, AQP3, MALL, CXADR, IGFBP2, BOP1, GOLM1, RRS1, SLC47A1, KLK7, FABP7, PMM1, SCUBE2, FARSA, TSPYL5, CRCT1, SPINK5, SLURP1, CDK6,
FLG, LYPLA1, FOXG1, KRT2, IMPA1, EREG, PRSS8, CYFIP2, CXCL9, TACSTD2, CREB3L2, NT5E, MYO6, VPS28, LAPTM5, HPGD, HLA-DQB2, NAV2, MT1E, NKX2-1, PPP1R26, SCRIB, KRT81, SSR4, CPM,
HAL, INHBB, ELF3, ALDOB, SUSD5, UBAP2, PKIA, DCLK1, KRT15, FXYD1, TMEM45A, CRIP2, MT1X, ENO3, MFAP2, GATM, MAOB, ARHGAP29, CXCL14, HMGB1, NR2F1, HPX, HP1BP3, TMSB15A, MYL2,
MT1F, NDN, PEG10, HSF1, RRP12, CRNN, ABAT, PLAAT3, P4HTM, CHST7, EIF6, SOX11, SIRT3, CUEDC1, PXMP2, OSBPL3, GPRC5A, FKBP11, CEACAM1, SIGMAR1, THBS4, MT1G, TSPAN4, PCDH9, SMCO4,
PTN, XPNPEP1, TKTL1, SEMA3A, BET1, CBFB, AREG, CCNL2, GABRP, MED27, BAIAP2, RGCC, PLEC, LDHB, PRKAR2B, CILP, CORO1A, NFIB, GZMK, PSMD10, TM6SF1, BTG3, PUF60, MRPS2, ME2,
TMPRSS11E, DFFB, DPY19L1, TBC1D8, LRIG1, UCHL1, ENPP4, TSPAN12, MYH14, NBL1, BIN1, EEF1D, CWH43, DKC1, ACTA1, CKM, PDGFC, WWTR1, LTBP1, DYNLRB1, CTSV

Down-regulated or lower (247):
CEBPB, SELL, GCNT3, RAB9A, TRIB3, ENAH, KRT18, KYNU, HLX, FCGR2A, HBB, CXCL8, HLA-DOB, MGP, NUPR1, OPTN, DSE, CSF3R, CXCL6, AKR1C3, HSPA1A, CLIC4, MLF2, DUSP10, GBP2,
FGR, C4BPB, IL6, SORL1, AGR2, BTG2, PLEK2, PLS3, FOXF2, TNFAIP2, KRT19, CCR1, S100A9, UBE3C, SOCS1, ITGB7, TMEM123, CCL20, CYP1B1, WNT5A, TBX3, RARRES2, PTGIS, SLC11A1, S100A8,
BCL2A1, MAP4K4, SCYL3, LCN2, GPNMB, ZNF586, RHOB, KLF4, DYRK3, MFAP5, ADA, CASP8, SPINK4, SLC19A2, BAZ2B, PAK1, IFITM1, ZNF423, LSP1, AKR1C2, CXCL5, EDNRB, ANXA4, KHNYN, REXO2,
ADAM10, COPS7A, ARHGEF40, CD55, BMP4, ZNF217, CHRNA3, TCN1, CSTB, BANK1, APOL1, IRAK3, CFD, CCNB1, DIXDC1, TSC22D3, MUC2, S100P, ENO2, FCGR3B, ROBO1, MYO1F, QPRT, SMAD7, S100A11,
G6PD, MUC5B, CHI3L1, STX3, CLP1, EIF5, STUB1, DMXL2, ATP6V1D, ACKR3, KRT34, CARHSP1, NEFM, ATF3, NT5DC2, BCL2L2, FTH1, PRDX2, AKR1C1, CADM1, MAB21L2, TNFAIP6, REG1B, INSIG1, SMYD2,
KCTD12, ITGA4, ABCA8, NTS, FCHSD2, CXCL1, HEBP2, SLC7A5, CCDC59, LGR5, MUC4, ZNF652, TYROBP, FXYD3, PTGER4, MYRF, IL24, RTN2, GALNT14, DNTT, MANBA, HEG1, PROM1, SH3YL1, RNF11,
ZEB2, SNAI2, ACSL1, EIF2S3, MN1, EXT1, REG1A, HMOX1, GSDMB, RGS5, AIDA, NFAT5, ELP1, CYBB, NLGN4X, COXFA4L2, PLA2G2A, MNDA, CSTA, FEZ1, SLC6A8, SST, NR2F6, NQO1, SERTAD2,
CHST2, SEMA3C, GCA, C1QTNF3, SERPINF1, TGFBI, ANGPT1, UCP2, TPD52L1, TM9SF3, TXNL4B, SERPINA1, AHNAK, FRY, TFF1, GATA6, NCF2, LPAR6, MECOM, CCNG1, PLAC8, HCK, HK2, SELENBP1, CSAD,
NAIP, ZDHHC17, ADAMTS1, MINDY1, MSL1, SLC2A1, AP2B1, DDIT3, ENPP2, PLK2, VASP, FOSB, TBC1D9, SPON1, DDIT4, ARHGAP32, TOX3, SIDT2, IARS2, HOXC6, LAMB1, IFITM3, RAD23B, NEFH, STT3A,
JUNB, HSPA6, C2CD2, GPX2, PDZK1IP1, SLC39A8, CASP2, STON1, MMP7, HSPA8, PIP5K1B, KCNJ15, S100A12, FZD2, IFI30, STMN2, SERINC5, LYZ, RNASET2, CDCP1, VAMP1, SCG5

Set: YL-51
